Organism: Homo sapiens
Source: Harmonizome dataset LINCS L1000 CMAP Chemical Perturbation Consensus Signatures
Set type: small molecule perturbation
Association: gene-small molecule associations by differential expression of gene following small molecule perturbation
Measurement: gene expression by L1000 assay

Increased expression (246):
LAMA3, TBXA2R, TNIP2, MAPK13, CTBP1, SLC2A1, ALG13, KXD1, SLC2A3, PEX14, RET, P2RX1, CACNA1D, HECW1, DENND5A, TBX3, DENND2D, THSD7A, ACOX3, LYRM1, HTN1, ZNF639, TLK2, FZD5, DRAM1,
TRH, TMEM204, KLF8, PPP1R15A, FAM174B, CDK14, FES, RND3, NELFA, HOMER2, PITX2, KCNA4, MICAL1, MARCKS, PPFIBP2, GABRG2, MSRA, LDB2, FGFR1, VWA1, ACKR2, MLH3, RNF128, COX11, ADGRA3,
CD34, CFDP1, MUC7, NSD2, ICAM2, ZNF423, PSG7, PJA1, KCTD7, AKAP8, KCNK3, SLC44A1, PCBD1, PHAF1, HTN3, DET1, RNPS1, KLF2, GEMIN8, PNMT, GOLGA1, OGFOD3, BDKRB1, KHDRBS3, SHB,
RAB8A, HIF1AN, FLT1, PPP3CC, CCND1, KCNJ2, EGFL7, TLE1, SIM1, FHIT, ABCB1, TMCC1, YARS2, PHACTR1, KARS1, RBM34, LAMC3, FLCN, PROM1, VPREB1, FAM204A, MAN1C1, UBXN6, APBA3, PIH1D1,
HIBCH, RGS5, HNRNPA3, AKAP10, PRG2, GYPC, ERC1, KBTBD11, SEC24C, MAGI2, SETD3, UNC13A, PYROXD1, UBE2Z, BABAM1, JADE3, TESMIN, GUCY1A2, MAEA, QDPR, NUP62, TGFBR3, MPO, CTNNA2, EFNB2,
DCAF13, PDE1A, PTBP2, CLEC11A, FAM32A, ELAPOR1, WFDC1, GTPBP3, CCDC85C, PPP1R9A, TGFB1I1, FAM193B, LRRK1, ABLIM1, SEC61A2, PGLYRP1, HSPA12A, EHD3, MAN2B2, ADAM17, DHRS7, ARL2, CRIM1, KAT7, TNS3,
SLC25A12, TBX6, SMURF2, APP, WDR45B, LAS1L, FCAR, KAT6B, DDX54, ZNF493, NPHS2, MTERF3, MAPK7, OPTN, PSME3IP1, PRPS2, STOML1, ZBTB38, PELI2, KCNJ15, STAC, P2RX4, LETM1, IL1B, IRAK1,
CCDC91, TTBK2, TSEN2, GNL3L, PDGFRB, AP3D1, SFI1, STRN3, HPS4, APEX2, GPRC5D, TMEM63A, ESRRG, OPA3, ERLIN2, MTHFSD, TMEM147, DNAJB2, PIAS4, EGLN1, VSIG10, CHAD, PLIN2, IER3, QTGAL,
PLSCR4, S100A12, PRKD2, HUNK, C1orf174, NRIP3, CD83, RBPMS, DDO, THSD4, CXCL8, RAB3B, FCHSD2, WFS1, SLC28A1, UGDH, ZIC4, AVIL, VAV3, MYLK, ZNF770, SLC16A2, TNS1, MTUS2, PCLO,
OLAH, SYF2, AREL1, RPA4, SLIT2, STMN2, SLC8B1, YEATS2, RNF19B, ZNF112, LUZP2, RPL23AP7, STXBP2, CTDSPL, ANO1, RAPGEFL1, LSM7, HSPA1A, MYG1, KRT16, DPEP1

Decreased expression (237):
GLO1, PHF10, SH2D1A, CAB39, NAA11, KLHL11, HDAC1, PEX13, POU3F1, MICA, BMP7, CSNK2B, GFRA2, NCR3, TM9SF2, GRHPR, PTPRC, PRUNE1, PBRM1, H1-2, CD3G, GABPB1, SLC25A20, CARD14, ZC3H13,
MTREX, PAX7, FAU, ABCD3, ATP6V1A, CSF2RA, NDST4, POLR1C, FGF18, NPBWR2, FEZ1, UBA6, DLX4, BCL7A, ST3GAL5, CPVL, IFI30, SUN1, GPX3, IFNW1, ESD, NAPG, MRPL35, SOX21, HERC2P3,
CLSPN, TP73, MAD2L1BP, ZNF106, SIGLEC7, CD4, SLC5A6, HSD17B1, GTF3C4, PDE1B, PREP, NCAPH, FKBP5, KDELR2, CLDN7, MARCO, PRSS50, ACTL8, PSMB1, IDE, NDUFV2, EDC3, TRAF4, CORO1C, CITED1,
GABRP, TBXAS1, KCTD5, CEP55, ACTN2, SMC4, BZW2, CCN5, CR2, CCR1, HSDL2, ASF1B, EXO1, ADI1, SERTAD3, GTF3C5, NR6A1, PPP6C, ABT1, THEMIS2, AMHR2, PHKG2, ZDHHC14, CCR6, ATP5IF1,
CENPM, FAM153A, H2BC21, CYP2E1, NCBP1, IBSP, ARHGAP19, FUCA1, RAP2C, CD1E, PTPN22, DSTN, OSTF1, CIDEC, SAR1B, CDCA3, MEPE, TSPO, CBS, COPS8, CDK5R1, BPNT2, CENPA, PSMB9, IGFBP2,
PROSER1, BZW1, ACTN3, MTMR10, GGCT, MAGEA11, NDC1, SOX14, ZBTB14, ZNF395, RNF14, SPTSSA, TNNI3, CCDC88C, ST3GAL4, FRS3, H2BC9, PAX9, MLXIPL, PHEX, LCP1, POLR2D, PITX3, CRYGB, WNT7A,
NCAPH2, SRCAP, RGS10, REEP5, LZTS1, CASP7, SEC24B, VAV1, MRPS18A, SAGE1, IRX5, GLUL, SIT1, BTF3, CLDN9, HROB, SPCS1, NUP155, SMU1, DNASE1L2, CRYGA, HMGCR, BCL11B, DNAH17, PROP1,
PSME1, TMEM59L, PPIL6, C4BPB, SKA1, KIFC1, MAP3K1, PLA2G2D, CAPRIN1, RPS6KB1, MICB, KPNA3, CYC1, CYB561D2, PSMD6, ELK1, RAE1, POP1, KCNE1, RAD54L2, MS4A6A, BAK1, GCNT1, UCHL3, GRP,
NRN1, ANTXR1, TMED10, PDCD2, DCTN3, PRELID3B, SNAPC2, POLR2B, SNED1, IGFBP3, MTHFR, CRYBA1, ATAD5, RGS17, CHMP2B, ANKRD2, COASY, PPP2R2D, POLR3K, IPO8, TAF12, BMP15, OR11A1, SLC35A3, CYP4F12,
YIF1A, TBCA, CD300C, RABL6, FAM120A, SLC25A3, MED4, MAST1, FBXO9, TNFSF8, ADRB1, ADIPOR2

Set: BRD-K21483524
